Organism: Rattus norvegicus
Source: Enrichr library TG GATES 2020
Set type: genes differentially expressed in rat or human cells and tissues after a compound
Resource: https://toxico.nibiohn.go.jp/english/

Genes (84):
Abhd11, Acy3, Adgrv1, Adipor2, Akr7a3, Aldh1a1, Aldh1b1, Alox15, Arhgap11a, Aspm, Btg2, Bub1, Ca2, Casp12, Ccna2, Ccnb1, Cdca3, Crybg2, Cyp4a1, Dact1, Ect2, Elovl6, Eml4, Fabp12, Fabp5,
Fabp7, Fam89a, Fasn, Fnip1, G0s2, Gjb2, Hamp, Hook3, Hsd17b10, Igfbp2, Igg-2a, IRGM1, Jchain, Klf9, Klrg1, L3mbtl3, Lcn2, Cdk1, Ltbp1, Mcm6, Mdh1, Mix23, Mki67, Msi2, MUP8,
Nusap1, Pbk, Pclaf, Pcp4l1, Plekhb1, Pop1, Prc1, Psat1, Psma7, Pts, Racgap1, Rdx, Rnls, RT1-CE1, RT1-CE5, Sectm1b, Sephs1, Sh3bgrl, Slc13a3, Slc17a1, Slc6a6, Spa17, Spc24, Sugct, Tmed5,
Tmem176a, Tnfrsf11b, Tram1, Trim59, Tubb5, Tubb6, Usp42, Washc4, Wfdc21

Set: 14d DNP
